Gene list: K562 FILGOTINIB 10NM 24H
Species: Homo sapiens
Database: Enrichr library Sciplex Drug Perturbation Signatures 2025
Set type: genes differentially expressed after treatment with a drug or compound
Resource: https://jaspar.elixir.no/

Up-regulated or higher (498):
FDFT1, UBR3, SRSF9, SYCP2L, PDSS2, NDUFA13, SMG7, RPL35A, MED15, GOLGB1, BRD1, DUS3L, LRSAM1, DNA2, WASHC5, NSD3, CALR, PHF21A, FNDC3B, RPL15, TUT4, ARHGAP35, USP8, UQCC1, SSR3,
NFATC2IP, SLC25A21, TAGLN2, MEIOB, IARS1, SUGP2, MANBA, PDS5A, RPLP2, BRD4, ESCO2, PKM, SPC25, CSPP1, RASA2, SH3KBP1, ANK1, TOP2B, ZBTB20, HUWE1, STEAP1B, RANBP2, PTK2, SLC16A1, RBL1,
ATM, NDUFS5, EXO1, NCAPG2, MEF2C, BCL2L13, LIMA1, USP48, USP6NL, SART3, PPP1R9B, ATP5F1A, PSMD14, ZNF207, SETD5, POLA2, RPL18, CENPP, PTH2R, TARS2, CHCHD3, ACOD1, CD44, ZC3HAV1, DCAF1,
CASP8AP2, NFATC3, PRNP, DIP2B, PUM1, RAB10, ACVR1, CHML, FLNC, NIPBL, RPS25, SRPK1, RPS21, VEZF1, COX5A, HOMER2, DENND1B, NCOA3, ARHGAP21, ATXN2, PCED1B, KIF22, PFKFB4, ELOVL6, GAPDH,
SARS2, HSPA5, TDG, DIDO1, ATF6, SERP1, DYNC2I1, KDM5A, PPA1, GNB1, MTDH, CDK6, JARID2, CDK5RAP2, STAT3, SLC2A3, BTG1, ATP5F1E, OXCT1, FNIP2, RNF4, RCOR1, EGFL7, ABHD14B, ARID1A,
HMMR, DHX8, YWHAZ, POC1B, TFPI, FBXO11, SEPTIN9, UBR5, ADD2, MKI67, HSP90B1, GAN, KDM2B, ST8SIA6, HMG20A, SRGN, COX8A, NUSAP1, LGALS1, GMDS, RSU1, NGLY1, EIF2S2, SPTBN1, DRC8,
UBTF, TMEM63A, TMEM165, TEAD1, RPS6KA5, AP2A2, TPM3, CCNG1, TLK1, CHD9, HIP1, OBSCN, CUTA, METTL2B, VKORC1L1, SLC38A2, LRBA, TUBA1B, SFTPA2, RPL32, FBH1, NSD2, DDX42, RAB3GAP1, AKAP9,
SNX14, PHF20, FGD6, PSMA3, ZMYM2, GAB2, ACER3, UBAP2, ADAMTS3, QSER1, NCOR2, PLOD1, ATXN7, PEAK1, ANKRD26, DNAH14, RDH11, TMEM41A, XRCC4, CUL1, TMEM245, WRN, SERPINH1, MGST3, SEL1L3,
CLSTN1, HBE1, RPL3, ZNF644, ST3GAL3, APOBEC3C, PTPRC, MBNL1, AREL1, PPP4R1, YWHAE, ST3GAL2, PPM1B, ZNF652, STK17B, CSNK1A1, CASP2, RNASE1, RRP36, MTA3, EMSY, PHF19, FNBP1, CAMKMT, DLG5,
RAB3GAP2, PTPRJ, SERPINB9, AFG2A, STX5, FOXP1, RPS6KC1, QTMAN, TBL1XR1, TRNAU1AP, EZH2, ATAD2B, CTCFL, MLH1, CEP192, HBG2, EMC10, ELOA, PHIP, TOP2A, RREB1, MUSK, ANP32A, CYTH3, SRRM1,
HYCC1, TBX19, TULP4, WWOX, ZFPM2, WDPCP, SNX29, SMIM44, KAT6B, MAP4K5, LAMP1, PIP5K1A, WASL, GBE1, TBCE, RPL19, MARCHF7, DDX39A, PHTF2, RPS27, METTL6, RSRP1, TBL1X, CALU, FAU,
UQCR11, LMNA, AIG1, GPBP1, SACS, CATSPERB, FBXL20, SPOPL, PSMA1, POLR2D, CTNNB1, NADK, MTMR1, CES2, EP400, LRCH3, DHCR7, RPS14, HLCS, KRT18, SRSF4, GRSF1, PPP6R3, RIPOR3, KAT6A,
PRKRIP1, PPP1R12B, PHF14, CDC123, SUPT6H, NUP62, ERC1, GNAQ, PUM3, PRR11, SQSTM1, BCR, KMT2A, TBCA, FLNA, SRPK2, GALNT11, TTLL10, CLSPN, ZDHHC14, VEZT, COX5B, NF1, FBXO22, PI4KA,
PHGDH, RAB1A, MLLT10, FBXL17, NFATC2, LRP12, HDGF, SCYL1, STRBP, PSMA5, USP21, EHD1, EPC1, PRKAR2A, BAZ1B, CSTPP1, P4HA1, CCNF, YY1, DHDDS, DOCK4, SLC25A5, PLEC, PCCB, CLCN3,
POMGNT1, MIDEAS, GLG1, PNKP, RPS27A, RPS11, NUCB2, GATA1, SNX8, MIMS2, PARD3B, RPL10A, HBG1, UQCRH, PRP4K, CD63, GABRG3, HIVEP1, DNPEP, RAPGEF2, SENP5, IPO9, SUCLG2, DBF4, PKIB,
DGCR8, ATP6V0A1, ENO1, STIL, YTHDF2, NLRP1, SLC35B3, DNAJC5, DENND4A, SRRM2, SNRNP200, NKTR, NUMB, HOMER1, NUP155, RNF130, GPC5, THRB, ARHGAP18, NCLN, AATF, TPT1, CALN1, SUMF2, TFAM,
TATDN1, NDC80, CARD11, RHAG, DIP2A, PLIN3, KRT8, MTHFR, CCT2, UBE2L3, RTN4, GPAA1, RSF1, PPP6R1, NUDT3, NEMP1, HNRNPA1, EFTUD2, TTF2, PRKD3, NUCB1, GALNT5, ARHGAP24, PSMD13, TRIM28,
H3C4, CENPB, NSUN6, PCCA, EPS15, ZKSCAN5, FOXK2, ZNF83, MACC1, CAPZA1, RNF111, TK1, TSPAN14, DAND5, DEK, DIAPH1, PRKCI, ANKLE2, NR2F2, LARP4B, SORCS1, TUBGCP4, VPS13B, ZNF609, MEF2A,
EIF3A, VPS13C, FTH1, COX4I1, PSMA4, LARP1, MPHOSPH8, SNU13, SCD, VCL, PSMB1, CDC16, CAPZB, AGO2, MAN2A1, MFGE8, H4C3, NME6, DNAJC6, PRKCB, ZMYND8, BCAS3, CSTF3, HIPK2, RICTOR,
ASPM, WNK4, NANS, GOLGA4, MRTFA, TENM1, IGFBP5, LMBR1, HDAC1, DOK7, UBE2M, ZEB1, C1D, IQGAP1, DYM, FNDC3A, CD151, ITPRID2, ZMYM4, GSE1, SPNS1, CCAR1, TRIM56

Down-regulated or lower (499):
AARS1, ABL1, ACACA, ACO2, ACOT7, ACSM3, ACSS2, ACTR3B, ADD1, ADGRB3, ADGRV1, AFDN, AGO1, AGO3, AK1, AKAP11, AKAP8, ALDH1A2, AMBRA1, ANAPC5, ANKIB1, ANKRD11, ANKRD12, ANKRD13C, ANKS1A,
ANP32B, ANTXR2, AP1G1, AP2A1, AP2B1, APLP2, ARHGAP17, ARHGAP5, ARHGAP6, ARHGEF7, ARID1B, ARID4B, ARIH1, ARL15, ARL8B, ARTN, ASAP1, ASCC3, ASPH, ASXL1, ATF7IP2, ATL3, ATP2A2, ATP5MF, AUH,
BAZ1A, BBX, BCL2L1, BLTP3A, BLZF1, BMAL2, BMP2K, BMPR1A, BMPR2, BPTF, BRAF, BRCA1, BTBD9, CACUL1, CARS1, CAVIN1, CBFA2T3, CCDC47, CCDC88A, CCDC91, CCNT1, CCNY, CCS, CDC42BPA, CDC50A,
CDH12, CDK17, CDYL, CEP128, CEP350, CFDP1, CLASP2, CLIP1, CLN6, CLOCK, CMSS1, CMTM4, CNKSR3, CNOT10, CNOT4, COG5, COMT, COP1, COPS2, CPED1, CRADD, CRK, CRKL, CRPPA, CTBP2,
CTNNA1, CTPS1, DARS1, DCAF10, DCAF6, DCUN1D4, DDX39B, DENND1A, DGCR2, DHRS7B, DLG1, DLGAP3, DMXL2, DNAJB6, DNASE1, DSTYK, DTNBP1, DYNC1LI2, DYRK1A, ECE1, ECSIT, EDARADD, EIF2B3, EIF2S3, EIF3H,
EIF3J, EIF4G3, EIF5B, ENOSF1, EPB41, ERGIC1, ESF1, ETV6, EVI5, EXOC2, EXOC4, EYA3, EYS, FAF1, FAF2, FAM117A, FAM135A, FAM13A, FAM78A, FBXL13, FBXW11, FER, FGF13, FHIT, FKBP15,
FOXK1, FOXO3, FRRS1, GAK, GALNT10, GART, GCN1, GDA, GFM1, GGNBP2, GIGYF2, GLE1, GLYR1, GMPS, GOLIM4, GOLPH3, GON4L, GSTCD, GTF2E2, GTF2F2, HADHA, HBZ, HDAC7, HDLBP, HECTD4,
HELZ, HERC1, HNRNPH1, HNRNPU, HP1BP3, HSPA8, HSPG2, HSPH1, IGF2BP2, IGF2BP3, IMMT, INVS, ITFG1, ITFG2, JADE1, JMJD1C, KANSL1, KATNIP, KCTD20, KDM3B, KDM5C, KHSRP, KIF23, KLHDC10, KLHL22,
KNTC1, KRIT1, KRT19, KSR1, KTN1, L2HGDH, LAPTM4B, LARP1B, LCORL, LIN9, LMAN2, LPCAT3, LRRFIP2, LTN1, MACF1, MACROD1, MAML2, MAN1A2, MAP2K5, MAP3K5, MAP7, MAPK1, MAPK14, MASTL, MCU,
MECP2, MECR, MED12, MED13L, MEIS2, METTL15, MFN2, MGA, MGAT5, MIB1, MICAL2, MICAL3, MICU1, MINDY3, MRPS18B, MRPS25, MRTFB, MTFR1, MTHFD1L, MTMR3, MTR, MYB, MYCBP2, MYSM1, NAA25,
NAA35, NALF1, NARS2, NASP, NCAM2, NCAPD2, NCAPG, NCOR1, NDUFB9, NFE2L1, NFX1, NIPSNAP2, NLK, NMU, NNT, NPAT, NR3C1, NRDC, NSD1, NSMCE2, NT5C2, NT5DC3, NUDCD1, NUP107, NUP205,
NUP210, NUP214, NUP98, NUS1, OFD1, ORC5, OSBPL3, PABPC1, PACSIN2, PANK3, PARN, PARVB, PDIA4, PDIA6, PELI1, PHKB, PICALM, PIK3C2A, PIK3CB, PIP4K2B, PIR, PITRM1, PKN2, PLCL1, PNPT1,
POLK, POLR2B, POM121C, POU2F1, PPIB, PPM1E, PPM1F, PPP1R12A, PPP2R2A, PPP6C, PRELID2, PRKCA, PRKX, PRMT3, PRMT9, PRR14L, PSMG2, PSPH, PTGES2, PTPN1, PTPRA, PTPRB, PUS7, PWWP2A, PXDN,
QKI, QRSL1, RAB6A, RABGAP1L, RACK1, RAD21, RAD51B, RC3H2, RCC1, RCL1, RCSD1, RELN, RERE, RFC3, RHBDD1, RHBDD2, RHCE, RHOA, RHOH, RNASE3, RNF213, RORA, RPL22, RPL23A, RPL35,
RPL7A, RPS15, RPS16, RPS18, RRAS2, RTL10, S100PBP, SACM1L, SAMD4A, SBNO2, SCAF4, SCAF8, SCAP, SCARB1, SCART1, SEC24D, SEC31A, SEH1L, SERPINA2, SESN2, SETD2, SIL1, SIPA1L3, SLA2, SLC1A5,
SLC20A2, SLC22A4, SLC25A1, SLC25A36, SLC25A42, SLC31A1, SLC35F5, SLC3A2, SLC44A5, SLC4A2, SLC7A6, SMAD2, SMARCA4, SMARCA5, SMARCC1, SMCHD1, SMG1, SMPD4, SMYD3, SND1, SNX3, SNX5, SOD2, SOS1, SP3,
SPIRE1, SREBF2, SRSF10, SSBP3, STAG2, STON2, STRIP2, STRN, STRN3, STT3A, STT3B, STX8, SUCO, SYNGAP1, SYNJ1, TAB2, TAC4, TAF15, TAOK1, TAOK3, TASP1, TBC1D22B, TCF7L2, TFCP2, THADA,
TIMM23B, TMBIM6, TMCC1, TMEM131, TMEM181, TMEM50B, TMEM63B, TNFAIP8, TNRC18, TNRC6A, TNRC6B, TOMM20, TOMM70, TOP3A, TOR1AIP2, TPCN1, TRAFD1, TRAK1, TRAPPC8, TRIM24, TRIM33, TSG101, TSLIG1, TTC28, TUBB,
TXK, TXNIP, TXNL1, TYW1, U2SURP, UBA6, UBE2E3, UBE4A, UBE4B, UBN1, UBR1, UPF2, UQCRC1, USP3, USP37, USP47, USP9X, UTP6, UXS1, VAPA, VARS1, VGLL4, VTA1, VTI1A, VWA8,
VWDE, WAPL, WASF2, WDR33, WDTC1, XIAP, XKR3, XPO1, XPO5, XPR1, XRCC5, XRRA1, YARS1, YES1, YOD1, ZCCHC14, ZDHHC13, ZFAND3, ZFYVE9, ZNF148, ZNF175, ZNF445, ZNF638, ZNRF1
